Set: CXCR6
Species: Homo sapiens
Database: Harmonizome dataset LINCS L1000 CMAP CRISPR Knockout Consensus Signatures
Description: chemokine (C-X-C motif) receptor 6.  (NCBI Entrez Gene Database, 10663)
Link: https://ncbi.nlm.nih.gov/gene/10663
Set type: gene perturbation
Association: gene-gene associations by differential expression of gene A following perturbation of gene B
Measurement: gene expression by L1000 assay

Increased expression (250):
ADO, SSBP2, CA2, DNAJA3, SPINK1, JCHAIN, HSD17B2, SRPX, ID1, EGR2, PRKAR2B, FABP4, MGLL, LUM, DEFB1, HHEX, BEX4, ID2, MBOAT7, RASSF2, IL1R1, DCN, PCNA, FN1, CFH,
HOPX, SORL1, FABP5, WASHC4, RUNX3, SOX9, CPA3, FEZ1, MMP2, CFD, GSTM3, TM4SF1, BRCA1, PDGFC, CYP4B1, RPS4Y1, GULP1, JPT1, PPP1R3C, SST, BICC1, EIF1AY, STAB1, PAFAH1B1, CEACAM6,
CLC, LGALS3BP, TNS3, LPAR1, HAL, FRZB, PRSS3, ABHD3, HOXB2, MMD, DYNLT1, NPTX2, ACTA2, RNASE1, HCRT, CLIC5, S100P, LHFPL6, EEF1A2, COL15A1, RIN2, ANXA10, GOLM1, CDCA4, MB,
HBB, CLDN10, SSPN, SEMA3C, TM4SF4, NRBF2, RGCC, SNAI2, ELK3, G0S2, CPB1, QKI, SLC20A1, GNG11, FBLN1, SNX7, TXLNA, PDGFD, COX7B, ITPRID2, SOAT1, EHF, CLTB, FBXO11, ADH1B,
VAMP8, PSCA, CD52, JAG1, WTAP, CLU, MXRA5, CASP8, KIF2A, RAB38, SNX5, PPIF, TSPAN8, DDX21, KDM5D, COL14A1, MT1E, AREG, HACD3, ANXA3, C7, ITGA6, STK39, SMARCD3, MT1F,
DKK3, SLC30A1, F2RL1, ANXA4, PHC2, THBS2, CIB1, THBS1, FGFR3, HK2, IDE, FGFR1, CCDC6, IRAK3, TUBA4A, CTSK, AHNAK2, MN1, NPY1R, GSPT2, PHLDA1, LYPLA1, HPRT1, ADIPOR2, INHBB,
DUSP7, BTBD3, MYH10, FOXO1, AURKB, TFPI, ELF1, SH3BP4, PLCXD1, ASNS, PLEKHM1, DCK, TYRP1, MYO1D, SLPI, TFRC, ALOX5, SIRPA, RPS6KA5, DPYSL3, STAT3, KRT19, PLK1, TACC3, CYP26B1,
ITIH5, RGS13, GLTP, MACIR, ERLIN1, A2M, FUCA1, IFI16, FKBP1B, DAAM2, RAB9A, EGLN3, SH2B3, AMIGO2, CLINT1, FHOD3, MSR1, PLEKHA5, VPS72, TRIB3, PDGFRA, LAPTM4B, DICER1, RPS26, UBE2E3,
MUC5AC, DDR2, EIF5A, PLLP, GPR137B, ZFP36L1, ALDH3B2, ACSL4, COL5A2, PHACTR4, SLC31A2, MCUB, SOWAHC, VWF, PTK6, MED28, CSF2RB, LEPROTL1, SPINK2, RALB, MFAP4, TMEM70, FGA, SUPV3L1, SYNPO,
NIBAN1, GALNT6, BEX3, ADIRF, BTG2, FIS1, RHOF, GPX3, SEMA6A, TNS1, CD40, KPNA6, CHAC1, SERPINB3, CXCR4, TRAPPC4, ARNT2, PLAGL1, HBD, LY96, ZNF217, WWC1, ZNF185, ZNF232, TNFRSF1A

Decreased expression (248):
HSPB1, PAN2, VEGFA, RCAN1, PCP4, AMACR, PRUNE2, NDRG1, CLDN3, MAP7, CDH3, ENO2, ADM, MMP12, RNF167, BMP4, PLOD2, LGR5, IGFBP2, CD8A, GPR88, S100A8, P3H2, ERAP2, ALDH7A1,
EMX2, KLRK1, ABAT, LYN, VLDLR, TFF1, IKZF1, GLYAT, RRS1, PTGS2, RARRES1, GRIA2, PENK, MAP3K5, RRAS2, TARP, ACOX2, SVIL, SERPINB6, SLC47A1, ATP6V1D, RNF43, CD200, KLK3, RAD23B,
SLC27A2, SELENBP1, ABCA3, CLIC3, RNPS1, ACTC1, MYL6B, NEFM, OARD1, TARBP1, PCCA, SLC1A1, DSP, ATP8A1, AQP3, SPOCK1, SERPINA1, KLK2, EFHD1, LOC730101, ALCAM, ADCY1, NVL, RGS4, MPPED2,
PITPNC1, SRRM2, STC1, PAK1, GREB1, GLUL, NEDD9, BPHL, CLDN4, CDH2, MYO6, KLF9, USP18, SLC17A3, TSPOAP1, ABCB1, NFIL3, GZMB, AMT, CCL5, ASS1, EFNB2, PRTN3, ACSM3, LETMD1,
DST, CD2, KRAS, GSTA4, TLK2, ENPEP, PTPRD, TMEM14A, NR3C1, PGGHG, SULF1, NEBL, CES1, PTGER4, XIC, DNAJC7, NPY, TNFAIP3, SLC5A6, ACAA2, BRD2, EPN2, HS2ST1, MMP9, PRMT1,
MSRB2, NAV2, MYLIP, TMPRSS11E, CST1, JPT2, DUSP1, CD1E, KANK1, TENM1, CIAO3, PSMD3, CD38, SLC22A1, CST7, KRT15, MED22, PDLIM3, SYNE1, CDC42EP3, CDH1, ADAMTS1, PCSK1, CEMIP, SPRY2,
S100A10, PNMA2, PARM1, SYT1, CHP1, CLASRP, MCM2, ANTKMT, KYNU, SCD5, NME4, YPEL1, MYRIP, NUPR1, PCK1, GCLC, CCNB1IP1, WEE1, F12, TMEM87A, SLC34A1, TBC1D4, SORBS2, MYH3, FOSB,
CNPY3, PPIB, DUSP8, ALDH1A2, IL2RG, CHKB, BAMBI, SNAP25, LUC7L, MICAL3, NKG7, ERP29, NME3, BTF3P11, ALDH8A1, SLC27A5, USP14, ABHD2, ANO3, SIGIRR, ASPSCR1, STUB1, JUND, FHL1, CTNNA2,
GALNT11, CERS6, LSS, KCNN2, CHST2, REG3A, RAD23A, CUL4B, NAA15, CRYAB, GPER1, ECHDC2, DIO1, METRN, WDR6, AHI1, ALG8, PPFIA4, CD3D, APOBEC3B, LIPG, FASN, SCN3A, NINL, IFITM1,
ZBTB38, GNAL, HSPH1, MGAT4A, TMEM176B, ARHGEF10, UCKL1, ABCG2, CXCL1, CRYM, UBE2S, ACTA1, BCL11A, YES1, IFITM3, CNTNAP2, DENND2B, ZNF721, PLIN2, SRPK3, P4HA1, COBLL1, TMEM176A
